# SYK_druginhibition_155_GSE34176

Organism: Homo sapiens
Source: Enrichr library Kinase Perturbations from GEO
Set type: genes differentially expressed after knockdown, knockout, mutation or overexpression of the named gene
Resource: http://www.ncbi.nlm.nih.gov/geo/

Up-regulated or higher (300):
ABCB6 ACVR1B ADCY9 AFDN AFF1 AFF3 AHR AIM2 AKAP9 AKR1A1 ALOXE3 APAF1 APBA3 APBB1 ARGLU1 ASIC1 ATG2A ATM ATP2B2 ATP5F1A ATP5F1E ATP5ME ATP6V1G1 ATP9B ATXN3
ATXN3L AVPI1 AVPR1A B3GALT5 BACH1 BARX1 BBLN BCAT2 BCHE BECN1 BET1 BRD8 BSDC1 BTF3 CA10 CA12 CADM4 CAP2 CCDC90B CCKAR CD4 CD52 CDC42BPA CDIPT CISD1
COX4I1 COX6B1 COX7C CRABP2 CRACDL CRHR1 CRIP2 CSF2 CSN3 CSTB CYLD CYP2D6 DHRS12 DIO1 DIO2 DMRTB1 DRC4 EDA EDF1 EIF2AK1 EIF2B4 EIF2D EIF3L ELN ENOX2
ERBB3 EREG ERP29 ESS2 F7 FAU FGF12 FHL1 FIS1 FMO2 FOXO3 FRMD8 FRY FTL GABARAPL1 GABBR1 GAL3ST4 GATA4 GJA3 GNAL GNAT1 GNAT2 GPR135 GPR45 GRB10
GRIA1 GRIA3 GTF3C1 GYG2 H2AJ H4C13 HEMK1 HIGD2A HLA-C HLA-DRA HMGN3 HNF4G HR IFT57 IL23A IL4R INTS8 IRX5 ITGAE ITGAX IVD JADE2 JCAD JMJD7-PLA2G4B JRK
JTB KANK2 KDSR KIAA0513 KIAA0586 KLHL24 KLK2 KMT5B L3MBTL1 LAMC2 LAPTM4A LDAF1 LDLRAD4 LEPROT LINC00328 LIPF LOC220077 LOC390998 LONP2 LPCAT4 LRRC75B LRRN2 MAP3K12 MAP4 MAPK8IP1
MARF1 MASP2 MCF2L MEG3 MINK1 MIR9-1HG MLXIP MNT MRPL57 MUC4 MXI1 MYL10 NDE1 NDUFS8 NEBL NEDD8 NEK3 NEUROG1 NPEPL1 NRCAM NRP2 OCA2 OCRL OPRL1 OR10H2
OSBPL1A PAPPA PAQR6 PAX1 PDC PDCD1LG2 PDCD6 PFDN5 PGM5 PHF21A PIAS1 PKD2L1 PLA2G4A PLAU PLEKHM1 PLSCR2 PML POU3F4 PPARD PRDM16 PRKACB PRSS22 PSD3 PSIP1 PSMB4
PSMD4 PSPH PTGIS PTMS PVR PZP RAB15 RAB5A RABGAP1 RASSF4 RASSF9 RBM26 RECQL5 RELN ROBO4 RPL10A RPL11 RPL13 RPL13A RPL15 RPL17 RPL19 RPL22 RPL27 RPL28
RPL29 RPL3 RPL32 RPL35 RPL39 RPL3P7 RPL4 RPL41 RPS12 RPS15A RPS17 RPS20 RPS23 RPS24 RPS9 RTRAF SCG3 SCRT1 SCTR SEC24D SEMA4D SEPTIN11 SH3TC2 SIK3 SLAMF8
SOX5 SP100 SPCS2 SPN SPSB3 SSR4 ST14 ST3GAL4 STX16 SULT2A1 SYF2 SYN1 SYNE1 SYT12 TBC1D17 TCL6 TENT5C TIMP2 TLX1 TMA7 TMCC1 TNFRSF1B TNNI2 TNS1 TRADD
TRAPPC4 TRBV21-1 TRIM13 TRIM2 TRMT112 TRPV6 TSR3 TTC38 UBQLN3 UBXN1 UNC93A UQCR10 USP4 UTF1 VPS13D VPS33B VSX1 WDR19 WDTC1 WNT6 ZCCHC10 ZNF177 ZNF224 ZNF350 ZNF835

Down-regulated or lower (300):
ACAA2, ACSL4, ACTR3, ADGRV1, AHCY, ANP32B, APBA1, APEX2, APOBEC1, ARG2, ARHGDIA, ARID1A, ARL4C, ASCC2, ATP2A2, ATP2C2, ATP6V0A2, ATP6V1B1, ATXN2L, B4GALT1, BCLAF1, BPI, BRD7, BUD31, BZW2,
CALM1, CALML3, CALML4, CALR, CAMKK2, CAPZA1, CAPZB, CCDC181, CCL2, CCR6, CD53, CDC14B, CEBPG, CFL1, CHCHD2, CHMP3, CNOT3, CNOT9, COQ7, CORT, COX17, CRK, CRLF1, CSDE1, CSN1S1,
CTBP1, CTNNAL1, DARS1, DDI2, DDX19A, DDX21, DDX28, DDX5, DHCR7, DIAPH1, DNAJC2, DNAJC3, DNAJC9, DOCK9, DR1, DSP, DTYMK, EBP, EEA1, EFHC2, EIF4A1, EIF4EBP2, EIF4G2, ELK4, EMC7,
ERCC4, FAM76A, FASN, FBXL18, FBXO22, FBXO4, FLNA, FRMPD1, G3BP1, GABRQ, GALNT3, GARS1, GDF5, GEMIN4, GLUD2, GNA11, GNB1, GNL2, GPATCH4, GRWD1, GSK3B, GTF3C2, GUCY2D, H2AX, H4C3,
HMGN2, HNRNPR, HOXD13, HSPA5, HTR2A, HTR2B, HUS1, IARS1, IDI1, IFT74, ILF3, IMMT, ISG20L2, ITGA2, ITGA4, JMJD6, JPT2, KLK14, KLK3, KNOP1, LHCGR, LOC389906, LRP8, LSS, MANEA,
MANF, MAP2K4, MAP3K2, MAPK1IP1L, MAPK6, MARS1, MBD1, MBD2, MCF2L2, MCOLN1, MFN2, MGAT3, MIOS, MKI67, MLEC, MLX, MMADHC, MN1, MOB1A, MPC1, MRPL58, MTTP, MVD, MVK, MYH11,
NADK, NCAPH, NCAPH2, NDUFS1, NELL1, NIPA2, NNT, NOC2L, NOP56, NPLOC4, NRL, NSD1, NSDHL, NUP42, NUP50, NUSAP1, NXT1, OBI1, OR2F2, PAQR4, PARPBP, PBRM1, PCBP1, PCYT2, PDE6H,
PDIA6, PEG3, PFDN1, PHLPP2, PLA2G2D, PLPPR1, POLDIP3, POP1, PPIA, PPP1R8, PPP2CA, PPRC1, PRDX3, PSG6, PSMB1, PSMB2, PSMB6, PSMC1, PSMD8, PTBP1, PTDSS1, PTPRD, PUS1, RAB14, RAB27A,
RAB33A, RAB35, RAB5IF, RALY, RARA, RARS1, RBM14, RBP4, RCAN1, RECQL4, REG1A, RHOA, RNPS1, ROBO3, RPL6, RPN2, RRP7A, RUFY1, S100B, SAT1, SC5D, SCD, SDF4, SDHAF1, SEL1L,
SERBP1, SET, SETD4, SF3A1, SFXN1, SLC17A9, SLC22A6, SLC25A22, SLC25A3, SLC2A6, SLC35B1, SLC38A1, SLC52A2, SLC7A1, SLC7A11, SLC7A5, SMARCB1, SNRPB, SOCS2, SPCS3, SRRT, SRSF1, SRSF2, SRSF4, SS18,
SSX1, STAU1, STMN1, SUCLG1, SULT1B1, SUV39H1, SUZ12, SYNCRIP, TAF13, TAF1B, TAS2R4, TGFB1, TIMELESS, TMEM185B, TMEM220, TMEM222, TNC, TNPO1, TOE1, TRA2B, TRABD, TRMT5, TRMT61A, TSC22D2, TSPYL5,
TTF1, TUBB, TWNK, UBE3A, UBP1, UQCRC1, UQCRFS1, USP16, USP22, VPS50, WDR1, XIAP, YARS1, YLPM1, YTHDF2, YWHAE, ZC3H15, ZFR, ZNF142, ZNF207, ZNF208, ZNF318, ZNF574, ZNF675, ZNHIT6

Study: GSE34176
